Gene list: CRCGN012_HEPG2_24H:A15
Species: Homo sapiens
Database: Harmonizome dataset Carcinogenome Chemical Perturbation Carcinogenicity Signatures
Description: 3-chloro-p-toluidine 10.1 um perturbation at 24 h in HEPG2 (Carcinogenome)
Set type: small molecule perturbation
Association: gene-small molecule perturbation associations by differential expression of gene following small molecule perturbation
Measurement: gene expression by L1000 assay

Increased expression (23):
NUDT9, CSK, LCN2, MAPKAPK5, STAP2, PRKCH, PHKA1, MYLK, PEX11A, NOL3, CHEK2, XPNPEP1, EPHA3, VGLL4, CHMP6, TIAM1, LOC122526780, RPL39L, STK10, HAT1, PLSCR1, TBP, SQOR

Decreased expression (17):
TLCD3A ST6GALNAC2 LDHD IARS2 CDKN1B YTHDF1 CCNB1 EIF5 ITFG1 OXA1L GTPBP8 HSD17B11 KDM3A NGRN MAPK13 RNF167 ENOPH1
